Organism: Homo sapiens
Source: Enrichr library L1000 Kinase and GPCR Perturbations
Set type: genes differentially expressed after knockdown, knockout, mutation or overexpression of the named gene
Resource: https://clue.io/

Up-regulated or higher (300):
IKZF1 RNF114 NOL10 KIF17 ECM2 NXPH4 FRMD8 CRISP2 DRD5 GAP43 MCAM H3C8 VPS9D1 ELP6 PCDH11Y COL4A2 AGRP CROCCP3 CDKL3 HECW1 RPS14 ITGAX PPP5C FOSL2 OR10J1
PDC PPP2R2B RYR2 TNR E2F2 ATP4A EPB41L4A PHACTR1 CRYBA4 PRPS1 KRT75 DNAJC4 EXTL1 DLGAP1 P2RX3 IL25 GABRA3 IGHA1 PTGIR PRMT2IP PYGL RAB6B USB1 ZNF711 IGSF9B
ZNF675 ARPC2 RIC3 PCDHGA1 KRT5 GNA14 DNAAF8 ABO HMGB3 SKIL ADAM5 PCDHGA8 SCN11A OR1E1 HSPB1 CES3 GABRR1 DCHS1 RANBP1 ZNF446 ZNF345 KRTAP2-4 CTAG2 IBA57 SPAM1
MEG3 SIX6 IL22 ETS1 KANK3 USP29 FZD10 LOC100505870 GTF3C5 PIAS2 ZNF749 IDH1 TAAR5 NCR2 WRNIP1 TAS2R1 MYH11 OR10H2 RFX1 TTC23 FRS2 ABI1 NPY4R PRDM5 MLLT1
ATPAF2 GAL3ST4 ACO2 AGO4 TEC TAS2R3 PRO2964 P2RX2 KCNQ2 KIF25 SEZ6L LTF FAM204A TBX4 LLPH ZIM2 H2AC4 BRCC3 KIAA0319 NGLY1 GRM2 MED31 SCN10A LZTS1 ZNF549
CCDC134 SIKE1 ZNF287 PPDPF LMTK2 LOC100093698 USP2 RRP8 XRCC1 SLC5A4 CIITA HS6ST1 MOCS1 LRRN3 ACKR5 GUCY2F CRHR2 PMS2P4 OR2B6 FFAR3 ACVRL1 IFNA10 H2BC7 RUNX1 COMP
SUGP1 NBR2 LPIN1 RPL7A SPACA9 DUSP26 SH3GLB1 FZD3 CES1P1 GSG1 SLC6A5 GIP LRRN2 RPRM SMC1A ETV5 FUT5 FOXP3 THRA TMSB4Y DRC11 CELA2B TNNI3K TBCD ANGEL1
EPHA3 CA3 MEGF8 SCIN MAPK11 APBB2 MORN1 SLC12A3 MSI1 INSL6 CD200 CAMK4 RNF126 ECEL1 KIF26B VAV1 ARSF PAX4 SLC4A3 PRICKLE3 MTHFR RBPJL EML2 CCNP SLC39A9
INHA ATP8B3 TUT1 B4GALNT1 CDHR2 ZNF7 MED20 NXT2 OR10H3 TBC1D22A DGCR6L MOB3B ZFR2 HDAC9 TRPV6 RFX3 GPR137 SLC25A12 SSTR3 OR11A1 UCP1 GUCY2D SLC26A1 MGAT3 POLH
VGF RPS16 TEX13A THADA PICK1 GUCY1A2 OR2C1 PRKD2 SOCS7 PAPPA2 ZNF667 CRYBG2 NUP107 RPS6KA6 TACR2 ALOX5AP ADAM22 NLRP3 SLC25A22 LENEP GYG2 NGFR EPS8L3 HIVEP3 LOC100134713
NAALAD2 ARHGAP26 DHX34 BNC1 MPST SLC6A15 DMRT1 TAF13 CDK10 SND1 ZNF221 CORT CLCA4 FANCA RRAGB RALYL FCGR1A NPIPB3 SYF2 TPP1 NISCH DRICH1 ZNF175 PRPS1L1 CHAF1B
HCG9 ONECUT1 NCR1 HMGN5 MILR1 ENTPD2 NGB KCNE2 LYRM9 MS4A4A NKRF C8ORF60 KIAA1654 ZNF787 FBXW4P1 PLCB3 ZNF79 HCFC1 HNRNPH1 CRHR1 ZFR ADGRV1 NEUROG3 SLC52A1 APOOL

Down-regulated or lower (300):
ACTG1 COLGALT1 RCC1 JTB RPL9 REST ATP13A2 RAB22A WAS METTL18 ATG5 RAD54L2 UBXN1 KCTD9 WWC3 C13ORF41 RPS24 UTP11 RAB3IL1 PPIA ZNF189 ZIC4 CACNG1 BICRAL MINK1
CLTA BACH1 NRF1 ZFYVE16 STX10 ERC2-IT1 RPL21 C11orf16 FBXL2 ECT2 OXSM RNF141 LACTB2 SEC31B MACROD1 SACK1E KDM4C HDAC6 SRRD SQSTM1 ASPH CHMP2B ACBD3 MAP2K6 ASIC3
PYCR1 MLXIPL DHTKD1 HMHB1 HSPA8 ATP5MG LINC01711 HOXB3 SLC24A1 CYP2C18 FGF18 GLO1 DRD4 CEP63 KCNJ6 RRAGA STK25 MIP TFE3 UCN RASSF8 TMED1 S100A6 TPM3 MRPS16
GPR31 WDFY3 RPS27A SOCS3 SIAH2 LMO1 GLB1L ATP6V1D GOLGA2P5 TSR2 CPS1-IT1 NACC2 LILRP2 RGN PGRMC2 SEC11A PGAM1 LOC399491 TGM3 H2BC3 RNASET2 SAC3D1 TMEM50A INO80B SDHB
SLC25A14 NOAZFP NBR1 SNRPC HNMT RAB5A LRRC3 MICU1 RASA3 DDX28 MGAT2 WASHC4 GPX7 PPP3CB ARAP2 EPS8 NAA50 RPN1 NUP210 EXOG MTCL1 VPS52 SEPTIN8 HYI ZNHIT1
MFAP2 SLC47A1 VAT1 EIF4A1 AZGP1P1 RFC2 PRPF18 APPL1 ZNF165 RHOT1 ZNF639 PNPLA6 RPL32 CNTNAP1 PRDX6 GPR32 BCAS2 GBA1LP OVGP1 TSLIG3A N4BP2L2 BORCS6 PSMC1 C6orf47 MTMR8
RPS15A DIS3 C2CD5 BBIP1 RANBP10 OPRD1 DDX43 ST3GAL6 SSB CWF19L1 NPHS1 SLC9D1 ST8SIA2 ACSL6 MPHOSPH10 CETP OR7C1 BOK ETV2 APBB1 TCP10L3 NUDT7 USH2A MAB21L2 THOC7
HIPK3 INTS3 PLIN1 UBE3B TIMM44 NPPB MAP4K2 ATRN PRPF39 STAM CSK RWDD1 PRKAR2A TRMO NDUFA1 HOXD9 GNAS ATP13A3 ZMYM4 YIF1B RAB7A MNX1 CREG1 ZNF143 CLCC1
NEDD4L ZC3H13 LYPLA2 CNPY2 FAM149A DXO USP21 BRF1 PIK3R4 SNTB2 ASPSCR1 PER2 ACTR1A SETD1A NDRG3 ANXA7 NOVA1 HAND2 SLC22A6 TNFSF12 ZNF276 TMEM176A SNTG2 SLC39A1 TESK2
DMTN RPL6 MAP4K5 CTBS TOR3A ASB8 VPS26C SLC22A2 NDUFA13 PHF2 SLC38A12 SCNN1D SRSF2 TLCD3A MC1R FNDC3B TAOK1 FOXJ3 FURIN CBARP ATP6V0D1 MANBA PSMB6 LMF1 LILRA3
EVC RCN3 REEP5 GPN3 GPR135 PGR POMT2 KIN APOD GNG10 CCDC70 PIGK LYPLA2P1 PCBP3 MRPS18B LMO7 SIRT1 PPIC STXBP1 MRPS7 DNAJB12 NKX6-1 XBP1 FKTN RTN4
DLEU2 RPS12 HECA DLG1 H3-4 COX11 CDC27 FAAP100 CEBPB PSMB5 CNGB3 RPL26 TPT1 CKAP4 ALKBH4 VARS1 GDF15 SPHK2 SIX5 CABP2 C3orf36 RPLP0 LOC145678 MYOG FAM8A1

Gene set: IRAK4 knockdown 96h HEPG2
